Gene set: AA-88-PJ86_0.01uM
Species: Homo sapiens
Database: Harmonizome dataset NIBR DRUG-seq U2OS MoA Box Gene Expression Profiles
Description: Dose=0.01uM, 3-chloro-5-(7-chloro-1-propyl-1H-benzo[d]imidazol-2-yl)-N-(6-methylpyridin-3-yl)pyridin-2-amine, mgluR5 Antagonists targeting GRM5 (Novartis, 51033723)
Link: https://pubchem.ncbi.nlm.nih.gov/compound/51033723
Set type: drug perturbation
Association: gene-drug perturbation associations by differential expression of gene following drug perturbation
Measurement: gene expression by RNA-seq

Increased expression (1):
PPDPF

Decreased expression (1):
MRPL21
